Gene set: EPHB4 knockdown 96h MCF7
Species: Homo sapiens
Database: Enrichr library L1000 Kinase and GPCR Perturbations
Set type: genes differentially expressed after knockdown, knockout, mutation or overexpression of the named gene
Resource: https://clue.io/

Up-regulated or higher (300):
OPA3, HABP4, SCAND2P, MAP1A, ACTL7B, CROCCP3, CRX, PRKCG, PHF7, SSTR3, CADM4, PFKFB4, GLRA1, ZFR2, OTOF, MAPK4, IGHA1, ONECUT1, RPL10A, FAM182A, ZBP1, RPL23AP53, ZFTRAF1, UBA52, SLC49A3,
LOC100130741, CNOT4, SLC66A1, NCLN, JMJD6, CHMP1B, ARSD, CABP2, IL18BP, PTPN21, GTPBP1, GNAT1, CRHR2, AMELX, SIGLEC6, MROH9, ASIC3, PPP2R5B, ELL, WRNIP1, DDOST, SIRT4, KIT, VWA7, INTS15,
PCDHGC3, SQSTM1, CCDC9, GDNF, PDGFB, FUT3, H6PD, PLOD3, NHLH1, TAF5L, ZNF235, RNF19B, HIF1AN, ENGASE, ADGRB3, KCNJ9, UCN, LOC646934, SLC6A11, AQP6, LRRC37BP1, KCTD17, MAPK11, HEPH, CDK5R1,
TMSB4Y, PKNOX2, LOC100130354, PPP4R2, PRKN, BRD1, SHCBP1L, TFE3, PSG11, CRYBG2, TCL6, DMPK, JAK3, TRAF6, VCL, IDUA, LOC399904, ZSCAN32, RPL7, IGF2R, CYP2W1, SIRT7, OSBP2, HCN4, PRKACG,
CRYBB2, USP12, GCC1, PIWIL1, GYPE, LPCAT3, MTUS2, GUCA2B, CHRNG, ASIC4, LY9, FNDC8, PDX1, KDM4A, ADAM3A, WIPF2, GRIK1, OVOL1, EVX1, GK2, YTHDF2, PRAMEF12, GIPR, OR7E19P, GCM1,
HRH2, ENTPD2, MAP1LC3B, SYMPK, GRIK4, ZNF460, ZNF574, KXD1, GSG1, TNR, PPP6R2, YY1, HSPA9, CPLX2, APOBEC3F, KHDRBS1, THAP3, GPR50, B3GALT5, NMBR, DLGAP2, SEL1L, ACSL6, CYP19A1, MRTFA,
POU6F1, IBA57, TP53TG5, MRPS18C, TRIO, IGHV5-78, ACTB, PQBP1, TNK1, ZNF274, LZTS1, SIK3, ADAMTS13, CNR1, CACNA1E, GAB1, CTAGE11P, HPS1, CXCR1, KEL, HIC2, NR2F6, PRSS22, ESPN, UBE2I,
KDM6B, EIF1, TAF12, FEM1B, RB1CC1, DNAJC16, MAGEB3, ITGB1, DKFZP434C153, CD5L, RREB1, GPATCH4, PLA2G4C, FOXP3, ADRA1D, OLAH, ANKMY1, RFPL3S, CYP2U1, CA7, ZNF154, GSTK1, PTGDR2, HOXA6, LY6G6E,
MKRN1, CREBBP, CTDP1, ZNF263, RAG2, DPYSL4, CSF2, RBMXL2, KRT3, EIF3E, AP5Z1, MYL4, SLC6A5, CERNA1, ARID4B, EPM2A, FSCN2, EFCAB6, CTSO, TRIM10, GAS8-AS1, HNRNPA1, PRO2012, NKX2-8, SIX5,
SLC12A4, OBSCN, WNT6, SPTBN4, LHX5, RPL29, IL25, HTR7, PDPK1, CABP5, ANKS1B, WBP4, GRIN2C, JUN, AOC4P, GRM5, SGSM3, AANAT, BCL2L10, LIMK1, AVPR1A, RXFP3, ZZEF1, GMEB2, IFT54,
IFNA6, DMRT1, NACA4P, RPLP2, HOXA7, PCDHA10, KCNJ4, SCN2B, USP7, CELF3, HTR4, TNFSF11, FBXO11, ARHGEF16, PRMT2IP, TRPC3, ULBP1, BTRC, KLF15, TRIM15, MGAT3, KDM8, PIWIL2, MNT, PPP2CB,
TP53BP2, FTH1P5, TEX11, CFAP410, SYDE1, GPR6, AKAP8L, ZPBP, SP2, RS1, GSK3A, TRIM17, GPR37L1, ARR3, MLL4, RAB2A, HTR1A, ZXDB, SOX4, ADAMTS20, GNRH1, CACNA1B, HAB1, KIAA1614, MAPK8IP3

Down-regulated or lower (300):
ABCD1, ABI2, ACYP1, ADAM5, ADCY2, AGGF1, AGPAT3, AKAP6, AMACR, AMHR2, AMOT, AP1B1, AP4M1, ASB4, ASIC2, ASIP, ATAD5, ATG10, ATP2B3, ATP5F1E, ATP5MC3, ATXN2L, BAIAP3, BAZ1B, BCKDK,
BMP15, BUB1, C11orf16, CADPS, CAMK1D, CATSPERB, CCDC28B, CCDC30, CCDC33, CCHCR1, CD300C, CD5, CDC25C, CDKL5, CENPI, CEP152, CEP295, CEP41, CEP97, CFAP46, CFAP74, CGGBP1, CHRNA6, CIAO1, CIAPIN1,
CKAP5, CLXN, COA1, COASY, COQ3, CPLANE1, CREBZF, CSF2RA, CST8, CTLA4, CTSD, CWF19L1, DDX51, DIAPH1, DLG1, DMC1, DNAH6, DNAI1, DNAI2, DOCK5, DRC3, DUS4L, EEF1A1, EFR3B, EIF2B2,
EIF2S1, ERP29, EWSR1, EXOSC2, F2RL2, FDFT1, GABRA3, GAMT, GATD3, GCNT4, GFM1, GGA3, GGCX, GIT2, GJA8, GLI2, GML, GMPS, GOLGA2P5, GP5, GP6, GPR135, GPR52, GPR85, GPS1,
GPX5, GRK2, H2AC16, H2BC13, H3C1, HAUS5, HCRTR2, HDAC11, HFE, HNRNPA2B1, HOXB8, HSDL2, HTR6, HYDIN, IAPP, IARS2, IFNA16, IFT46, IFT56, IL1RAPL2, INVS, IPO9, IVD, JMJD4, KCNJ5,
KCNK15, KIF15, KIR2DL3, KIR2DS3, KNTC1, KRT18, KRTAP1-3, LINC00652, LOC100130331, LOC100505870, LOC51145, LPGAT1, LRRC20, LRRC40, MAML3, MAP3K19, MAP6D1, MBTPS2, MC2R, MCFD2, MEPE, MIF, MRE11, MRPL49, MRPS16,
MSR1, MTMR8, MTNAP1, MTNR1A, MXD3, MYCBP, NCBP1, NCK1, NCKIPSD, NDUFA2, NDUFS1, NEU3, NME1, NOX5, NPAT, NSL1, NSUN7, NUDT7, NUP160, OCA2, OCRL, OGFR, OPRM1, OR11A1, OR12D3,
OR1A1, OR1D2, OR7A5, OSGEPL1, PCID2, PDS5A, PDSS2, PEAK1, PEX3, PFKFB2, PIDD1, PIP5K1A, PKM, PLCH1, PNLIPRP1, PNP, POLA2, POLG, POLR2C, POLR2D, POU6F2, PPIA, PREX2, PRKACA, PRORP,
PSMC5, PTCD3, PTPRJ, PUF60, RAD51B, RAN, RASGRF1, RBBP9, RCC1L, RECQL4, RECQL5, REEP5, REG1CP, RFC1, RFX3, RGR, RIBC2, RNF31, RNF8, RPL19, RPL23A, RPL39, RPL4, RPL41, RPL7A,
RPL8, RPL9, RPLP0, RPLP1, RPS10, RPS13, RPS15A, RPS18, RPS23, RPS24, RPS25, RPS4X, RPS6, RPS8, RRM1, RSPH14, RUNX2, SCN11A, SIRT3, SLC25A11, SLC25A3, SLC34A1, SLC35H1, SLC39A9, SLC5A7,
SLC66A3, SLC7A6, SLCO1A2, SMAD9, SMIM2, SNX13, SNX29, SOX14, SPAM1, SPATA6L, SPHK2, SPINT3, SPOUT1, ST7L, TAAR3P, TADA3, TAS2R16, TAS2R8, TBX6, TEX261, TFAP4, TGFBR1, THAP11, THTPA, TLR8,
TM9SF1, TMEM94, TOP3A, TRAIP, TRMT44, TRMT9B, TUSC2, UBE2S, ULK4, USP22, VANGL1, VPS50, WDR5B, WDR73, WRAP73, XYLB, YY2, ZKSCAN3, ZKSCAN8, ZNF221, ZNF343, ZNF391, ZNF484, ZNF614, ZNF79
